ADCK3 knockdown 96h A375
Homo sapiens, Enrichr library L1000 Kinase and GPCR Perturbations

Set type: genes differentially expressed after knockdown, knockout, mutation or overexpression of the named gene
Resource: https://clue.io/

Up-regulated or higher (300):
AANAT, ABCA2, ACHE, ADGRF1, ALKBH4, ALX3, AMBRA1, AP3D1, APOC4, ARFIP2, ARSD, ATG9A, ATPAF2, B9D2, BCL2, BMP3, BOK, BRSK2, BTN1A1, BTRC, C13ORF41, C14ORF56, C5AR2, CACNA1C, CCDC134,
CDK10, CDX4, CELF3, CEP164, CFL1, CHPF2, CHRM5, CHRNA10, CHRNA4, CLDN14, CLEC16A, CNGB1, CNTN5, COQ8B, CPLX2, CRACDL, CRHR2, CRYBB2P1, CSNK1D, CTAGE11P, CTIF, CYP2U1, DCAF13, DNAAF8, DNAH2,
DNAJC16, DNAJC28, DNAJC4, DNM2, DPYSL4, DRD3, DTX3, DYRK1B, EDA, EEF1A1, EEF1G, EFNA2, EHMT1, EMX1, EPHA3, ETV3, FAU, FBXL18, FGF16, FGF23, FKBP8, FN3K, FNDC8, FOXC2, FOXE3,
FOXH1, FRS2, GABRQ, GFOD2, GHR, GHSR, GIPR, GJA9, GNAT1, GOLGA1, GPC1, GPR137, GPR45, GPR68, GPRASP3, GRIK4, GRTP1, GSC2, H4C7, HABP4, HDAC6, HDLBP, HIC1, HIF1AN, HLA-DRB6,
HMHB1, HTR1A, HTR7, ICOSLG, IDUA, IFT54, IGH, IL12RB1, INO80B, IRGQ, JAK3, JMJD6, JPH3, KCNC4, KIF26B, KLF17P1, KLHL12, KRT19P2, LATS1, LDAF1, LDHB, LILRP2, LIMK1, LINC02249, LIPA,
LLPH, LMF1, LOC729164, LRRN2, MAGEL2, MAGI2, MAP2K7, MAPK11, MAPK1IP1L, MAPK4, MAPK8IP2, MARCHF2, MARK2, MAU2, MBL1P, MCM3AP, MDM2, MED16, MKRN3, MSI1, MTA2, MUSK, MYL9, NAGLU, NCLN,
NEU2, NEU3, NEUROG2, NEUROG3, NFKB2, NGDN, NIPAL3, NKIRAS2, NPBWR2, NPHS1, NRDE2, NUDT9, NUFIP1, OCLM, OCM2, OPN1SW, OPRD1, OR3A2, ORAI2, OTOF, PAX1, PCDHGB6, PDHX, PFKFB2, PHF8,
PHKG2, PLA2R1, PLCH1, PLEKHH3, POFUT2, POLRMT, PPBPP2, PPIL6, PPP2R5B, PRDM9, PRKCG, PRMT7, PSKH1, PTPN1, PTPRS, PVT1, QPCTL, RAB11B, RAB17, RANBP10, RBBP5, RBM25, RBP3, RFX1, RGR,
RHCE, RNF121, RNF40, RNPEPL1, RORB, ROS1, RPL13, RPL13A, RPL23A, RPL27, RPL30, RPL37, RPL39, RPL41, RPL7A, RPL9, RPLP0, RPS10, RPS13, RPS15, RPS18, RPS20, RPS23, RPS24, RPS27,
RPS28, RS1, SARDH, SCN2B, SCNN1D, SCRT1, SEMA4F, SHANK2, SIGLEC8, SIRT3, SIT1, SLC22A17, SLC25A42, SLC2A4, SLC30A4, SLC38A3, SLC38A7, SLC4A5, SLC52A1, SLC66A3, SLC6A9, SNAPC4, SOCS1, SP3P, SPATA31C2,
SPPL2B, SPTBN4, SRF, TAOK2, TBC1D22B, TBX10, TCF3, TCF7L1, TECTA, TGFB3, THOC2, TMEM209, TNPO2, TOLLIP, TP53AIP1, TPT1, TREH, TRIM10, TRIM48, TRPC7, TSC2, TSC22D3, TTC38, TULP1, UBC,
UBE2G2, USP7, VAC14, VIPR2, VWA7, WDR59, WNT8B, XIAP, YJU2, ZFYVE9, ZNF132, ZNF224, ZNF276, ZNF322P1, ZNF408, ZNF41, ZNF428, ZNF460, ZNF471, ZNF549, ZNF550, ZNF749, ZNF771, ZNF79, ZXDB

Down-regulated or lower (300):
ABCG4, ACKR5, ACOT9, ACRV1, ACSBG2, ADAM18, ADAM22, ADAM5, ADGRE3, AGRP, AKAP4, AKAP6, ANKS1B, ANP32B, AP4S1, APAF1, APBA1, ARHGEF2, ART1, ATXN3, AURKA, AVPR1B, BAG3, BCL2L13, BMP2K,
BMP8B, BRCA1, BRD8, BTG4, C1orf159, C1orf35, CABP5, CADM3, CAMK2G, CAMTA1, CBX8, CCDC144A, CCDC30, CCHCR1, CDC14A, CDC25A, CDC25C, CDC7, CDH10, CENPM, CENPS, CEP131, CEP152, CEP250, CEP72,
CFAP70, CFAP74, CHRNA6, CLIP4, CNGB3, CNKSR2, COASY, COQ8A, CRYBG2, CST8, CTDSPL, CTNNA3, CTNNAL1, CXCR1, CYLC1, CYLC2, DCC, DCLK2, DCLRE1B, DCTD, DDX23, DDX28, DENND4B, DMC1, DNAH3,
DOCK5, DPH5, DPY19L1, DSCC1, DSN1, DSTNP2, DUS4L, DYM, ELOVL6, ERC2-IT1, ESPL1, F2RL2, FBXO4, FGD1, FKBPL, FMO6P, FPR2, FRS3, FSCN3, GABRR2, GALE, GBX1, GCGR, GGA1, GLRX3,
GNAO1, GP1BA, GP6, GPN3, GRM1, GRM7, GSTT4, GUCA1B, HAUS5, HEATR6, HECW1, HEMK1, HNRNPD, HNRNPDL, HSD17B3, HSPB1, HTR4, IBTK, IFNA10, IFNA7, IL17A, IL1A, IL1RAPL2, ILK, INKA2,
INVS, IQGAP1, ITGA1, ITGA2B, ITGAX, ITGB1, ITGB1BP2, ITPK1, ITPR3, ITSN1, KALRN, KIAA0586, KIF25-AS1, KLF12, KLHL29, KRT38, KTN1, KYAT1, LINC00328, LINC00474, LOC100130741, LOC100131510, LOC100287483, LOC157562, LOC51145,
LOC647070, LOC730227, LRRC37BP1, LSM4, LYST, MADCAM1, MAGEB4, MAGEC2, MAL, MAS1, MAST2, MC2R, MCF2L2, MCMBP, MRPS16, MTMR8, MYCT1, MYH9, MYO7A, MYOZ3, N4BP2L1, NABP1, NCKIPSD, NCOA3, NCR1,
NDST3, NEUROD6, NOS3, NPHP1, NR6A1, NUDT7, NUP54, NUP85, NUP88, OPRM1, OR10C1, OR7E24, OSGIN2, P2RY4, PADI1, PAFAH1B3, PAN2, PEX11A, PEX14, PHF2, PHF20, PIK3CB, PITPNB, PKDREJ, PKNOX2,
PLEKHA8P1, PMS1, POLD3, POTEKP, PPARG, PPIE, PPIP5K1, PRAMEF10, PRKAA2, PRKAG2, PRKCA, PRKCE, PRSS23, PSMB8, PSMC3IP, PTCH2, PTPN12, PTTG3P, QTMAN, RAC2, RAD51, RAD54B, RAD54L, RBM26, RECQL4,
RECQL5, RFPL1S, RFX3, RIMS2, RLBP1, RMI1, RPL5, RPL7, RPS2P45, RRP7A, RYR2, S100A6, SIGLEC5, SIGLEC6, SLC18A1, SLC25A30, SLC30A3, SLC35H1, SLC5A7, SLC6A6, SMC4, SNX6, SPAM1, SPART, SPG21,
SPN, STARD8, SUMO4, SUV39H1, SYDE1, SYN3, TAF7L, TAS2R3, TASOR, TBC1D15, TBL1Y, TBP, TFDP3, THAP11, THOC5, THOC7, THPO, TIMELESS, TIMM9, TIMP1, TMBIM6, TMCO6, TNIP1, TNR, TRAIP,
TREX1, TTI1, TUB, TULP2, TYW2, UBA2, UBE2D4, UBOX5, UIMC1, ULBP1, URI1, USP48, UTY, VPS50, WSCD2, XRCC6, YIF1B, ZCWPW1, ZMYM3, ZNF197, ZNF236, ZNF287, ZNF385D, ZNF609, ZSCAN12
